UCKL1
Homo sapiens, CM4AI KOLF21J CRISPRi Gene Perturbation Atlas, Harmonizome

Up-regulated genes (231):
AAGAB, ABCA13, ABCB11, ABCC11, ACOT12, ADH1A, AFAP1L2, AKT1S1, ALDH3A1, ALG10B, AMER2, ANTXRL, APOA2, APOC2, AREL1, ASAH2, ATF1, ATF2, ATP13A4, ATP5MGL, ATP6V0E2, B3GAT3, B3GNT8, BECN1, BTNL2,
C3AR1, C5orf15, C9, CATIP, CATSPER1, CATSPERZ, CBLIF, CETN3, CFAP276, CFAP74, CHRNA6, CIB3, CLXN, CNPY3, COL17A1, COPG1, CORO6, COXFA4L2, CPED1, CPSF4L, CSNK2A2IP, CTNND1, CXCL2, DCN, DEFB134,
DIPK1C, DMD, DNAAF10, DNAJC5B, DPPA2, DTX3, DYDC1, EIF2AK2, EIF2B1, ERAS, ERICH6B, ERVW-1, EVPL, EXTL1, FAM186B, FAM228A, FAM9B, FITM1, FOLR1, FOXC2, FOXL1, FOXR1, FRG2C, GABRG2, GABRR2,
GALNT5, GBP3, GMEB2, GNPDA2, GPAT2, GPR142, GPR149, GPR75, GSC2, GTF2H5, GUCY1A1, GZMM, H3C7, HEXD, HGD, HMX3, HYOU1, IFITM10, IGFL3, IL1R1, IL21R, IL2RB, ISLR2, ITGAE, KCND3,
KCNJ9, KLK11, KRT13, KRTAP13-4, LAMB3, LAMP5, LCT, LDHC, LHFPL7, LRRC26, LRRC46, LRRC56, LRRC61, LYVE1, MARCHF1, MEGF9, MEP1B, MIB2, MPDU1, MS4A4E, MTUS2, MYB, MYBPHL, MYCT1, MYH2,
MYL10, MYOC, NBPF8, NCF1, NELL1, NIM1K, NPPA, NRSN1, NTRK2, NUS1, OR13G1, OR14A2, OR52E4, OR6B3, OR6J1, OR8H1, OSTN, PECAM1, PENK, PFN1, PFN4, PGR, PHGR1, PI16, PIGBOS1,
PKP1, PLA1A, PLAC9, PMCH, PNMA6F, PNOC, POSTN, PRDM1, PRDM13, PRG4, PRND, PRSS16, PSKH2, PTER, PTGER3, PTH1R, QRSL1, R3HDML, RAB36, RAX, REG1A, RETN, RHOXF2, RNASEH2A, RPL23A,
RRH, RTL5, SAMD8, SCAI, SCN10A, SELENOI, SERPINB1, SERPINH1, SH3TC2, SHB, SHC2, SHCBP1, SLC24A5, SLC2A13, SLC30A4, SLC36A3, SLC36A4, SLC6A17, SLC6A18, SP5, SPAG1, SPAM1, SPATA22, SPATA31C1, SPATA31C2,
SPDL1, SPMIP11, STAP1, TAF3, TBC1D26, TBC1D3I, TEX101, TEX13A, TGM7, TIMD4, TLE1, TNFSF10, TRIM15, TRIM55, TRPV6, TSGA10, TSPAN32, TUBA3E, UFSP1, UTS2, UTS2B, VSNL1, WAS, WDR83OS, WNT8B,
WWP2, ZNF577, ZNF681, ZNF764, ZNF831, ZNF92
